Homoharringtonine_NCI-H2122
Homo sapiens, Harmonizome dataset Tahoe Therapeutics Tahoe 100M Perturbation Atlas

Homoharringtonine perturbation in NCI-H2122 cell line (Tahoe Therapeutics)

Set type: drug perturbation
Association: gene-drug perturbation associations by differential expression of gene following drug perturbation
Measurement: gene expression by RNA-seq

Increased expression (100):
TXNRD1, EGR1, IMMP2L, HDAC9, LMO7, AKAP12, SQSTM1, BIRC3, HERC4, JUN, KYNU, CYP1B1, HNRNPA2B1, PRRC2C, ARID4B, DCBLD2, CXCL8, SMAD3, EXT1, PPP1R15A, KLF6, KRT17, MCL1, NR3C1, KLF10,
EZR, AKAP13, ZSWIM6, MKLN1, HMGCS1, INPP4B, BTG1, IFIH1, TSC22D2, STAT1, AKAP9, KTN1, ZBTB10, LMNA, ABL2, RASAL2, NF1, ARHGAP26, RIGI, HOMER1, GCLC, EIF5B, DDX60, SEMA3C, PRKCA,
DIP2C, AHI1, H3-3B, DSCAM, DTNA, DDIT4, DSPP, RBBP6, HIVEP2, GOLGB1, ETS1, IRAK2, NFKBIA, NR1D2, BHLHE40, RSL1D1, AOPEP, DUSP4, CEP350, SAMD9, ZFAND3, GIGYF2, STC2, MYH9, PTPRN2,
ZC3H11A, EGLN3, ADM, SPTAN1, TBC1D22A, PPP1R12A, RABGEF1, NRIP1, RPL31, LYST, MED13, UBE2R2, EGFR, PDLIM5, PRPF38B, ANKLE2, GPC5, BRD2, FAT1, RPS6, CPEB2, RPS13, B4GALT5, RSRC2, PPP6R3

Decreased expression (100):
FN1, CEMIP, PLAUR, GAPDH, ATP2C2, PDE4D, VIM, MYO1E, LAMB3, COL6A3, INHBA, NALF1, ATOSA, GLIS3, HSP90B1, ITGA2, MBD5, HSP90AA1, ARHGAP32, ELF2, VCL, ANTXR2, CEACAM6, RBM47, FBXO11,
UBE2G1, ITGB1, RAB1A, TAS2R14, LIMCH1, CD44, BNIP3L, MAN2A1, WDFY2, RRBP1, SCD, BIRC6, STC1, SERPINE1, NFE2L2, SDC4, MMP1, ESYT2, TMEM87A, TM9SF3, UGCG, ABCG1, MAML2, ADGRB3, DLG1,
OXSR1, RTN4, PHLDB2, PAN3, SNX14, TNPO1, OSMR, NDRG1, WAC, PSME4, POTEF, TBC1D8, STK4, PDE3A, SHB, FHIP1A, SEPTIN10, CCNI, LPP, PITPNC1, WSB1, EHBP1, SMYD3, CDC73, SCN3A,
MINDY2, LCORL, MEF2A, B2M, PICALM, TRA2A, PPP1R2, IGF2, MGAT5, TJP1, CFDP1, MACC1, PARD3, CTNND1, LRRFIP2, SACK1A, ABI3BP, MAML3, GBE1, COPA, TBL1XR1, AGFG1, MAP4K4, FNDC3B, UBE2B
